# RPL8

Organism: Homo sapiens
Source: Harmonizome dataset LINCS L1000 CMAP CRISPR Knockout Consensus Signatures
Set type: gene perturbation
Association: gene-gene associations by differential expression of gene A following perturbation of gene B
Measurement: gene expression by L1000 assay

ribosomal protein L8. Ribosomes, the organelles that catalyze protein synthesis, consist of a small 40S subunit and a large 60S subunit. Together these subunits are composed of 4 RNA species and approximately 80 structurally distinct proteins. This gene encodes a ribosomal protein that is a component of the 60S subunit. The protein belongs to the L2P family of ribosomal proteins. It is located in the cytoplasm. In rat, the protein associates with the 5.8S rRNA, very likely participates in the binding of aminoacyl-tRNA, and is a constituent of the elongation factor 2-binding site at the ribosomal subunit interface. Alternatively spliced transcript variants encoding the same protein exist. As is typical for genes encoding ribosomal proteins, there are multiple processed pseudogenes of this gene dispersed through the genome. [provided by RefSeq, Jul 2008] (NCBI Entrez Gene Database, 6132)

Increased expression (250):
XIC, GNAS, MIR22HG, DKK1, KYNU, CDKN1A, TNFRSF10B, AKR1C2, GOLGA8A, EGR1, AREG, TSC22D2, SNAI2, SOX4, PLK2, INPP4B, TNFAIP3, AKR1B10, FHL2, LAMC2, HMOX1, CADM1, IER5, AMIGO2, GEM,
ZMAT3, NBPF10, DHRS2, FEZ1, ZNF281, SMAD3, GSDME, TIPARP, ATF3, MAN2A1, DDIT3, NEAT1, RPS27L, IGFBP5, TRIM22, KDM6A, NCAM1, ANXA5, ISG15, CXCL10, COL15A1, SQSTM1, PROM1, FGB, PLOD2,
ACKR3, AKR1C1, JMJD1C, SMC1A, FN1, PRNP, SERPINB2, IL6ST, MYC, HMBOX1, ASPH, CUX1, MAP1LC3B, NFKBIA, NOTCH2NLA, GBP2, TENT5A, SLC38A1, KRT7, ANKRD11, DDX3X, RRAGC, EIF5B, DST, KMT5B,
NPC1, AKR1C3, RELB, CAMK2N1, BRD2, USP47, SLC19A2, SFRP4, NACC2, ARMCX3, ABAT, MXRA5, ZNF654, ANO1, IFI27, SPINK1, SEMA3C, THBS2, ARHGEF3, SLC31A2, CORO1C, ITM2A, PPFIA1, IL6R, VCAN,
PMAIP1, AP1S2, SLC39A14, FGG, NRCAM, RBMS1, CTSL, IFI44L, PEG10, SLC7A7, DDX21, G0S2, BAZ2B, LRRFIP1, MFAP5, DYNLL1, CREB3L2, ZRSR2, DNMBP, FGA, CD55, TIMP3, SPATS2L, KLF4, CYTH1,
RIPK2, UGDH, SOBP, TNFSF4, IRS1, PFDN2, CLK4, PEG3, ASPN, AHNAK, RBM34, PHACTR2, EIF6, ELL2, RRAGD, PPP1R15A, RHOBTB3, KLF9, S100A4, ZBTB35, ZBTB43, DUSP5, GCNT3, HACD1, GULP1,
CMAHP, DNAJB9, ESF1, SAT1, MYO10, ADAMTS5, TXNRD1, H2AC6, TNFRSF12A, PMEPA1, CHD9, DMTF1, CTTN, PIEZO2, KLHL24, GTF2H2B, ZFAND5, GABARAPL1, CDA, MAPK6, USP9X, CES1, LAMB1, ANKRD12, F13A1,
H2BC12, MMP1, ADM, MBNL2, RSRC2, APOD, MCM2, UBR5, HERPUD1, SEC24A, PAM, ZEB1, ZC3H11A, PFKP, DPP8, MARCKS, SEC62, NCOA3, CEL, SNAPC1, KCTD5, FAM13B, ARID4B, ENPP1, MED13,
NPIPA1, SLC35G2, PKD1P1, HSPA1A, CEBPB, EIF5, SLC35D1, RAB1A, BAG2, TAF9, CTSB, PLXNC1, PHF20L1, PLK3, USP3, TRIP12, PLCB1, H2BC5, HCFC2, ANKRD10, FOSB, VCL, SPAG9, SCAF8, FAM222B,
TSPAN5, CPD, THSD7A, MITF, PSME4, PTGIS, NAA15, AKAP12, UBE2H, MX1, ABHD4, WASL, POLR2D, S100A10, GRAMD2B, SC5D, NUDT9, DSE, KLHL21, SLC20A1, ARHGAP12, INPP1, MEX3C, TAB2, RAB9A

Decreased expression (249):
RPS4Y1, EIF1AY, FGFR3, BIRC5, KDM5D, AQP3, TNNT1, IMPA2, PLK1, NUSAP1, CSTA, FABP5, RNASE1, CXCL14, POLE2, IGFBP2, UBE2C, DLGAP5, TACSTD2, MCM5, CD320, DCXR, LIG1, NMU, FASN,
CCNB2, SPC25, DDX3Y, ASF1B, CCNA2, CYB5A, RNASEH2A, TOP2A, GINS1, OIP5, KRT15, DHCR24, MAD2L1, H1-10, KIF20A, SRGN, CHI3L1, TFF3, ASPM, SELENOW, FOXM1, TECR, SPINK5, DCK, AZGP1,
TK1, TSPAN8, PBK, KIF11, EMP2, HADHA, CCNF, RPA2, WFDC2, FANCG, GLO1, SLC2A4RG, IGLL1, RAD51AP1, TPX2, NEIL3, NEK2, CHEK2, HMMR, BBOX1, CENPU, ADIRF, HMGB2, LMNB1, POLD1,
NCAPD3, CDT1, SORD, TRIP13, NCF4, TARP, CACNA2D2, JCHAIN, CDCA3, GINS2, MCM6, CDKN2C, CDK1, MYBL1, MYBL2, HOPX, ID4, NETO2, IL7R, RPA3, MYH2, ENG, LSM2, KIF18A, MSMB,
ACP3, KIF18B, CST7, ALOX5, MB, ALPL, GTSE1, KIF15, PTPRN2, KRT1, PAFAH1B3, SIVA1, SDC1, KIF4A, WNT5A, DSG1, SUV39H1, CETN2, NUP85, RACGAP1, RAPGEF5, SELENBP1, HMGB3, DDAH2, STMN1,
SIGIRR, ECI2, TRMT5, TMEM14A, ESPL1, KIF23, TIMELESS, SDHAF3, NEBL, PIMREG, KIF22, CPA3, PXMP2, LAMP3, MTHFD1, CDC7, CEP15, RANBP1, IDH2, CRYM, AGPAT1, CRABP2, TSPAN13, DSCC1, TNFSF13B,
CDC42EP4, ALDH5A1, SSBP2, HPGD, BUB1, ANPEP, NDC80, CALML3, CKS1B, SEL1L3, LBR, GJA1, CENPX, TEAD4, NEFH, PSPH, ITGAE, ZDHHC4, DES, ELOVL6, SKIC8, SLCO4C1, NQO2, PCLO, PRIM1,
KRT16, FRZB, YEATS4, FGFR1, QDPR, PRC1, GSTT1, CDH1, GGCT, RRM2, HSDL2, SPINT2, CYP4B1, CENPM, CIT, RFC3, JAG2, APMAP, NDUFA7, ECT2, PTPRZ1, FGGY, BCAT2, JUP, TMSB15A,
NT5DC2, TNNI1, CLDN3, MANSC1, COL3A1, NDC1, ENPP2, KLHDC3, CRCT1, ABCC4, UNC13B, SLURP1, E2F8, FCER1A, SLC25A11, AMDHD2, RLN1, HBB, ACTA1, EHF, PRDX2, SUMO3, UNG, TPSAB1, NELL2,
MGMT, LSM4, ITGB3BP, TTK, SHMT1, SERPINB3, MIPEP, BCL7C, ICMT, MCM3, BPHL, PCSK1, MDK, TDP1, RFC2, MSH2, PLGRKT, CDC45, SLC4A4, SCGB1D2, FTO, RAB25, NCAPG2, CALR

Link: https://ncbi.nlm.nih.gov/gene/6132
